Bx795 Tbk1 Pegfp-N1 Plasmid GSE144913 2
Mus musculus, Enrichr library RNAseq Automatic GEO Signatures Mouse

Study: GSE144913
Set type: genes differentially expressed between conditions of a GEO RNA-seq study

Up-regulated or higher (250):
Cpped1, Soat2, Lss, Ints14, Impact, Gm14094, Tlr2, Cdo1, Gm7964, Olr1, Pik3r5, Gm10250, Alkbh1, Ercc5, Usp43, Akap13, Fndc7, Zbtb32, Nfe2l1, Egr1, GM42641, Insig1, Entrep3, Adam1a, Nod2,
Gm43498, Gdf15, Masp2, Ptp4a3, Mpv17l, Apobec1, Supv3l1, Cd40, Psd, Arl9, Aasdh, Mterf1b, Teddm1b, Cdkn1a, Itga10, Tpcn2, Lamc1, Galm, Tmem106a, Sult2b1, Nol8, Bora, Sp140l2, Zbtb21, Chchd2l2,
Pim1, Tnfrsf9, Mvk, Tmtc1, Cxcl2, Mapre2, Zc3h6, Xntrpc, Pcyt2, Ccdc169, Ccl2, Nos2, Nmi, Neil2, Bmp2k, Tap2, Dot1l, Fnbp4, Fdft1, Prdm9, Tgif1, Tpk1, Faap24, Nfkb1, Acacb,
Pmvk, Gm10052, Myo10, Rsbn1, Gm42669, Tppp3, Dtx3l, Gpr157, Hmcn2, Plk2, Lysmd4, Bhlhe40, Foxs1, Dhcr7, Septin10, Tbc1d31, Nfkb2, Dennd6b, Traf2, Nkiras1, Myo1g, Mtus1, Ptp4a1, Ppp4r2, Arrdc3,
Kitl, Zup1, Psmb8, Eda2r, Ccl7, Nfkbie, Ccn1, Cd74, L3mbtl1, Mgme1, Tbl2, Il15ra, Ppp1r15a, Ulk4, Gm14398, 4930590J08Rik, Vegfa, Irf2bp2, Hlcs, Abcc10, Gbp2b, Gbp2, Fbln5, Gm4294, Clic4,
Sik1, Ripk2, Jun, Niban1, Cipc, Ice2, Tnfrsf10b, Sod2, Cd274, Ddr1, Isg20, H1f2, Gm10819, Gm5857, Ampd1, H2-Q4, Gja1, Gtpbp10, Slc43a2, Prnd, Scamp5, Arhgap33, Hhipl2, Chrnb2, Uba52,
Slc11a2, Kdm6b, Gm42715, Rhbdf2, Zfp36, Slc9a8, Tigd3, Gm7899, Klf7, Fsbp, Nrcam, Rftn1, Gtse1, Jund, Per2, Mzt1, Gnb5, Nhlrc3, Sf1, Ahrr, Gadd45b, Arhgap25, Zfp958, Tubb6, Ybey,
Plin2, Stat1, Gm10135, Zbed3, Cx3cl1, Hp1bp3, Gm20605, Aldh1l1, Tsga10, Pygm, Tnfaip3, Amh, Creld1, Guca1b, Spata24, Mov10, Gm6139, Tapbp, Myo1d, Ankrd23, Psrc1, H2ac18, Dusp15, Zglp1, Slc31a2,
Slc6a4, Fbxw10, Ankrd24, Rrn3, Erap1, Mrgprf, Ifrd1, Glod4, Ugt1a6b, Relb, Msmo1, Hlf, Ube2l6, Gm6611, H2-T23, Chst3, Trim34b, Tom1, Rnf213, Tap1, Cd47, Plcd4, Tmod1, Ap3m2, Slpi,
Nfkbia, 4930562C15Rik, Slfn2, Trim17, Il6, Cep55, Rpl36-ps12, Zfp655, Gm6433, Phf20-ps, Gpx7, Irak2, Pspc1, Hspa8, Myc, Gm15603, Amy1, Cxcl1, Pabir2, Trarg1, Twnk, Dhrs3, Elmo1, Cilk1, Irf1

Down-regulated or lower (250):
6430548M08Rik, 9930012K11Rik, Abca1, Abcg1, Adam9, Adamts16, Adgre5, Ahdc1, AI467606, AI846148, Alcam, Amotl2, Ankrd1, Aqp1, Aqp5, Arhgef28, Atf6, Atp8b2, Axl, Bace1, Bbs12, Bdnf, Btg1, Camsap3, Card6,
Casp3, Casp8, Cav2, Ccdc120, Ccdc181, Ccdc9b, Ccnd1, Cdc42ep1, Cdk2, Cfap43, Chrnb1, Chst1, Chst15, Cited2, Clca3a1, Cldn15, Cldn9, Clec10a, Cnksr3, Col8a1, Crispld2, Crot, Csgalnact1, Ctxnd1, Cxxc5,
Dnajc10, Dnajc3, Dpy19l1, Dsel, Dusp6, Efna3, Efna4, Efnb1, Egln3, Eif1ad10, Eif1ad8, Epb41l4a, Epha2, Ephb3, Erdr1x, Ero1b, Errfi1, Etv1, Exo5, F2r, Fam111a, Fam171a1, Fam3c, Fgf11, Fhl3,
Filip1l, Flot1, Fmnl3, Foxg1, Frg1, Frmd6, Gas1, Gcnt2, Gcnt4, Gfod1, Glrx, Glt28d2, Gm12693, GM28048, Gm28539, Gm3200, Gm4724, Gm7291, Gm8486, Gper1, Gspt2, Hbegf, Hdac7, Hoxd4, Hoxd8,
Hspa5, Igf2bp1, Il1rap, Il4ra, Itga3, Itga6, Klhdc8a, Klhl22, Klhl30, Klra2, Lamb1, Lasp1, Layn, Lfng, Lgr6, Lrch4, Man1c1, Manf, Map1a, Map2k6, Map2k7, Masp1, Mast3, Met, Midn,
Mrc2, Mrgpre, Mrtfa, Msh6, Msln, Mtcl1, Mtmr4, Mxd4, Nckap5l, Nherf2, Nmt2, Nuak2, Nyap1, Oaf, Oit3, Osmr, Pam, Paqr7, Pbx2, Pdia4, Pdia6, Pdlim2, Peak1, Pear1, Peli2,
Pgrmc1, Phf1, Pak1, Plekhg3, Plekhh3, Pou3f3, Ppef1, Ppp1r18, Prkg2, Prmt2, Prr12, Prx, Pgf, Pygo2, Qrfp, Rab7b, Rapgef3, Rassf7, Rell1, Rem1, Rhbdf1, RP23-145I16.3, RP23-74O12.8, Rpl14-ps1, Rps2,
Rsrp1, S100b, S1pr3, Sbno2, Scg5, Sec11c, Sel1l, Selenos, Sema5a, Serpinb9f, Sertad1, Sertad3, Sfr1, Sgip1, Sgms1, Spp1, Sh2b3, Shb, Siglecg, Ski, Slc25a30, Slc44a2, Slc5a3, Slc6a9, Slco2b1,
Slco4a1, Snx22, Snx25, Snx9, Socs3, Socs5, Sod3, Spcs3, Spred1, Spsb1, Src, Ssr3, St6gal1, Sting1, Stk10, Stn1, Ston1, Suox, Synpo2, Tada1, Tead3, Tent5b, Tfcp2l1, Tgm1, Tm9sf3,
Tmem171, Tmem198b, Tmem50b, Tnfaip2, Tnfaip8, Tnfrsf26, Tns2, Tns3, Tor4a, Trib2, Trim16, Tsc22d4, Ttpal, Tusc3, Ubtd1, Umad1, Vmp1, Wipi1, Wsb2, Wwc1, Xrcc3, Ywhaq-ps3, Zfp697, Zfp781b, Zfp955a
